Organism: Homo sapiens
Source: Harmonizome dataset LINCS L1000 CMAP Signatures of Differentially Expressed Genes for Small Molecules
Set type: small molecule perturbation
Association: gene-small molecule associations by differential expression of gene following small molecule perturbation
Measurement: gene expression by L1000 assay

Increased expression (16):
1060P11.3, AKAP8L, BASP1, CCL5, CD36, CLGN, CSTA, HOPX, LMO4, MGLL, PLBD1, PRAME, SPINK5, SPRR1A, TFF3, VIM

Decreased expression (25):
- OSBPL8 (oxysterol binding protein like 8)
- CFI (complement factor I)
- CPNE3 (copine 3)
- ATP9A (ATPase phospholipid transporting 9A)
- ARPP19 (cAMP regulated phosphoprotein 19)
- CALM1 (calmodulin 1)
- RAD21 (RAD21 cohesin complex component)
- PHLDA1 (pleckstrin homology like domain family A member 1)
- RAB11FIP1 (RAB11 family interacting protein 1)
- CTNND1 (catenin delta 1)
- CLTC (clathrin heavy chain)
- SORL1 (sortilin related receptor 1)
- TGFBR2 (transforming growth factor beta receptor 2)
- NPY1R (neuropeptide Y receptor Y1)
- SYT1 (synaptotagmin 1)
- ITGA6 (integrin subunit alpha 6)
- AHR (aryl hydrocarbon receptor)
- H1-0 (H1.0 linker histone)
- TOMM20 (translocase of outer mitochondrial membrane 20)
- AKAP12 (A-kinase anchoring protein 12)
- ANXA3 (annexin A3)
- TRIM2 (tripartite motif containing 2)
- PDS5A (PDS5 cohesin associated factor A)
- GATA6 (GATA binding protein 6)
- TRIB2 (tribbles pseudokinase 2)

Gene set: BRD-A24396574_celastrol_BT20_3_h_10_um
